# RXFP4 knockdown 96h HA1E

Organism: Homo sapiens
Source: Enrichr library L1000 Kinase and GPCR Perturbations
Set type: genes differentially expressed after knockdown, knockout, mutation or overexpression of the named gene
Resource: https://clue.io/

Up-regulated or higher (300):
ABCA4, ABCD4, ACACA, ACOX3, ADAM29, ADAM30, AGBL2, AGO3, AIM2, ALDOA, ALLC, ANKMY1, AOC2, AP1G1, APC, APC2, APOBEC3G, ARHGAP28, ASH1L, ASMTL-AS1, ATG2A, ATP8A1, B9D1, BIN3-IT1, BMP8B,
BNIP2, BRAF, BTBD18, C1GALT1C1, C8ORF60, CAMK1D, CAPN11, CASP2, CASS4, CATSPERG, CAVIN1, CBX8, CBY1, CCDC102B, CCDC51, CCNC, CDADC1, CDH15, CDK5RAP2, CDKL3, CDON, CENPC, CES1, CFAP298, CFAP44,
CFAP46, CHRNA10, CHRNB2, CNOT4, COG5, COMMD9, COQ8A, CREB3L1, CRELD1, CRYBA4, CRYBG2, CSGALNACT2, CSNK2A2, CSPG4, CSRNP3, CSTA, CTAGE1, CTIF, CTNND2, CYB5A, CYLC1, CYP2F1, CYP4F8, CYRIB, DCP1A,
DDX52, DHCR7, DHX35, DIABLO, DNAAF2, DPF2, DRC9, DUOX1, DUSP21, EDEM1, EEA1, EEF1B2, EEF1D, EHD4, EIF3A, ELL, ELOC, ELP6, EMC1, EMX1, ENTREP3, EPHA3, ERI3, ETFA, F2RL1,
FERRY3, FMO5, FOS, FOXM1, FRMD4B, GALK1, GFOD3P, GLUL, GNRH1, GPR137, GRM1, GTF3C3, GTPBP1, HOOK2, HOXA2, HP, HPS4, HS3ST2, IFT56, IGKV1D-8, INSL6, INTS11, INTS3, ITPK1, ITPR1,
KAT6B, KCND1, KCNK13, KDSR, KPNA6, KRT12, KRT36, KRT9, LAGE3, LARP4B, LARP7, LCOR, LCP1, LDLR, LGMN, LHCGR, LMNB1, LOC100287387, LOC284244, LOC729799, LPCAT4, LPL, LRIF1, LRRC23, LRRN2,
LY6G5C, LYRM9, MAGED2, MAP2K5, MCUB, MDN1, MECP2, MGA, MGMT, MKRN7P, MNDA, MOS, MRPL18, MRPL2, MRPS18B, MTF1, MTFR1, MYG1, MYH7B, MYO19, NAA40, NACA, NAV3, NBR2, NCOA3,
NEK1, NGRN, NLRX1, NOL10, NOP16, NPHP4, NR1H3, NRDE2, NTF3, NUP205, NUP54, NXF2, ONECUT2, P2RY1, PARK7, PARVB, PAX3, PCYT2, PDHA2, PER2, PHACTR4, PI4KA, PIBF1, PITPNM3, PKDREJ,
PLCE1, PMS2P2, POLR1C, POM121L9P, PPIH, PPP3R1, PRICKLE3, PRKY, PRMT2, PROC, PTEN, PTGES, PTGS2, PVR, QTMAN, RAD1, RALGDS, RAP1B, RARS1, RBM3, RNF17, RPL22, RPL7, RPP14, RPP40,
RRP12, RRP7A, S100A12, SDC3, SERPINC1, SERPINI2, SLC17A2, SLC1A4, SLC25A23, SLC25A30, SLC26A1, SLC35E1, SLC39A9, SLC6A11, SMIM2, SNAP29, SND1-IT1, SNHG3, SNIP1, SNX29, SOX30, SPAG7, SPATA1, SPG21, SPRR2C,
SQOR, SRI, ST3GAL6, STAT5B, TAB2, TACR3, TAF4B, TBC1D22B, TBX10, TEX10, TGIF2, THRA, TICAM1, TIPRL, TLK1, TNFAIP3, TNFSF11, TNN, TOMM70, TP63, TRAF3, TRIP11, TRMT2A, TSKS, TSKU,
TSSK2, TTC23, UGT2B4, URB1, USP36, VGLL4, VPS33B, VPS53, VPS54, WASL, WDR91, WNT6, XCR1, XPNPEP1, YBX3, ZFP2, ZKSCAN5, ZNF205-AS1, ZNF227, ZNF292, ZNF35, ZNF384, ZNF536, ZNF573, ZNF654

Down-regulated or lower (300):
ABCB9, ABCC10, ACADVL, ACKR1, ACKR5, ACOXL, ACSM3, ADCY10, ADGRE3, AFAP1, AKAP5, ALG3, AMELY, AMIGO2, AMT, ANAPC1, ANXA2P3, ANXA7, AP4S1, AQP6, ARAP1, ARHGAP1, ART1, ASAP1-IT1, ASAP3,
ASIC4, ASL, ATF4, ATG13, ATP9B, ATXN7L3B, AZGP1P1, B4GALNT1, BCL2L2, BMI1, BORCS8, C1QA, CACNA1H, CCL4, CCNB1, CD180, CDC42EP2, CDK10, CDKN2A-AS1, CELF2, CELSR3, CEP41, CHMP1A, CIC, CILP,
CLN6, CMA1, CNGB3, CNTN2, CORO7, COX10, CRTC1, CSF2, CTCF, CTNNA3, CYB561, CZIB, DESI2, DHX40, DKFZP434A062, DNAAF1, DNAJA4, DRD2, DRP2, DST, DVL3, DYNC1LI1, EDC4, EDN1, ELOVL1,
EML1, ERC1, EXOC3, F2RL3, FAM153A, FAM204A, FARS2, FBL, FCGR2C, FCHO1, FGF23, FLRT3, FMO6P, FOLH1, FOLH1B, FOXN1, FOXP3, FRAS1, FRMPD4, FUBP3, GAN, GEMIN2, GFOD2, GGA2, GIT2,
GJA1, GMEB1, GNA14, GNAT1, GNRH2, GPAA1, GPR12, GPR31, GPS2, GRIN2B, H3C7, HAL, HECTD4, HECW1, HERC3, HLA-DQA1, HNRNPC, HRH2, HTR4, HTR6, HTR7P1, HUNK, HUWE1, IFNA2, IL12B,
IL21, IL4, KCNQ2, KIR2DL2, KIR2DS3, KLF17P1, KLHL25, LFNG, LILRB2, LINC01963, LMNA, LOC100129648, LOC730227, LRFN4, LRRFIP2, LRRTM4, LSM14B, MAGEC3, MC1R, MED16, MED31, MEIS1, MICU1, MIER2, MSL3,
MTO1, MUC8, MUM1, MUS81, MYF5, MYH14, N4BP2L2-IT2, NCLN, NCOA2, NDOR1, NDRG3, NDUFS2, NFYB, NIPAL3, NME1, NOC4L, NOS3, NOX3, NPAP1, NPHS1, NR1I3, NR5A1, NRDC, OR10H2, OVGP1,
PADI1, PAFAH2, PAGR1, PBOV1, PCNX2, PEA15, PELP1, PFAS, PFKFB4, PGLYRP4, PHLDB1, PI4KB, PIGV, PIP4K2A, PLA2G6, PLCB4, PLEKHA6, PLEKHA8P1, PLSCR2, POF1B, POLD4, POLDIP3, PPP2R2B, PPP3CB, PPP4R3A,
PQBP1, PRKAR1B, PRR34, PRX, PSME3IP1, PTBP1, PTPN2, PVT1, PYCR1, RAB11FIP3, RAC1, RARRES2, RASL10A, RENBP, RNASEH2B, RNF115, RNF185, RNF216, RNF5, RPL32, RPL7A, RPS10, RPS2, RPS20, RPS4X,
RPS6KB1, SARDH, SBNO2, SCAND2P, SCGB1D2, SCN2B, SCUBE3, SDC1, SELP, SEMA3B, SEMA6C, SENP6, SETD1B, SGSM2, SLC13A2, SLC22A13, SLC37A4, SLC38A1, SLC39A2, SLC46A3, SLC68A1, SMG8, SMO, SMR3A, SNAPC4,
SNRPC, SOCS7, SORBS2, SPATA31F2P, SPATA6L, SPRED2, SSX7, ST6GAL1, STIL, STUB1, STXBP2, SYMPK, SYN3, TBL1Y, TEAD1, TEDAR, TIMM9, TMEM177, TMEM259, TNFRSF21, TP53BP1, TPT1, TPT1P8, TRBV10-2, TRIP12,
TRMT5, TSR2, TXK, UBE2Q1, UNC13A, VPS39, VPS45, VPS8, VWA8, WDR59, WDR77, XCL1, YEATS2, YEATS4, ZBTB7B, ZDHHC7, ZNF174, ZNF3, ZNF335, ZNF358, ZNF692, ZNF702P, ZNF787, ZSWIM8, ZZEF1
